mepacrine-1563
Homo sapiens, Harmonizome dataset CMAP Signatures of Differentially Expressed Genes for Small Molecules

Set type: small molecule perturbation
Association: gene-small molecule associations by differential expression of gene following small molecule perturbation
Measurement: gene expression by microarray

Increased expression (99):
ABHD3 AHR ANXA2P2 AP4S1 ARID5B ASF1B ATP6V1E1 BMAL1 BMI1 BSCL2 CBX5 CDKN2C CEL CHPF2 CPOX CRIPT CRY1 CYLD DIDO1 DLGAP5 DUSP6 EGR2 ELMO2 EVI5 FMR1
GCH1 H2AC6 HECTD4 HEXIM1 HINFP HLA-E ID2 IER3 IGFBP7 IL1RN ING2 INTS15 KLF10 KRIT1 LMAN2L LOC202181 LPXN LTB MAP1LC3B MAP2K3 MAP4 MBD1 MSANTD2 MYO1C N4BP2L1
NCOA3 NFYB NR4A2 NSDHL OGA OIP5 ORC4 OSTM1 PAK4 PAQR6 PBLD PBXIP1 PHLDA2 PLK4 PPP1R16B PPP2R5C QPCT RAB11FIP1 RBKS RCBTB1 RECK RGS2 RNF13 RP2 SEC23B
SEC24A SECISBP2L SGK1 SHTN1 SLC4A2 SNTB2 SOAT1 SRD5A1 ST7 TAF12 TMT1A TOX4 TPST2 TRAF3IP3 TRIB1 TRIM8 TST UBXN7 USP11 VAMP1 WASF1 WDR45 ZDHHC11 ZNF83

Decreased expression (100):
- PFAS (phosphoribosylformylglycinamidine synthase)
- LPCAT1 (lysophosphatidylcholine acyltransferase 1)
- TWNK (twinkle mtDNA helicase)
- TRIB3 (tribbles pseudokinase 3)
- PCYT2 (phosphate cytidylyltransferase 2, ethanolamine)
- SRRD (SRR1 domain containing)
- MAD1L1 (mitotic arrest deficient 1 like 1)
- SLC39A14 (solute carrier family 39 member 14)
- HSPA5 (heat shock protein family A (Hsp70) member 5)
- GALNT11 (polypeptide N-acetylgalactosaminyltransferase 11)
- SLC38A10 (solute carrier family 38 member 10)
- BAG1 (BAG cochaperone 1)
- TRMT11 (tRNA methyltransferase 11)
- MLST8 (MTOR associated protein MLST8)
- RHOF (ras homolog family member F, filopodia associated)
- PDCD11 (programmed cell death 11)
- WDR3 (WD repeat domain 3)
- NAT10 (N-acetyltransferase 10)
- RSAD1 (radical S-adenosyl methionine domain containing 1)
- NXF3 (nuclear RNA export factor 3)
- PES1 (pescadillo ribosomal biogenesis factor 1)
- SDF2L1 (stromal cell derived factor 2 like 1)
- ASAP1-IT1 (ASAP1 intronic transcript 1)
- SLC43A1 (solute carrier family 43 member 1)
- MYC (MYC proto-oncogene, bHLH transcription factor)
- FBXL4 (F-box and leucine rich repeat protein 4)
- PHGDH (phosphoglycerate dehydrogenase)
- PUS7 (pseudouridine synthase 7)
- SLC29A2 (solute carrier family 29 member 2)
- CD302 (CD302 molecule)
- NCF4 (neutrophil cytosolic factor 4)
- CBS (cystathionine beta-synthase)
- EIF4EBP1 (eukaryotic translation initiation factor 4E binding protein 1)
- PRKAG1 (protein kinase AMP-activated non-catalytic subunit gamma 1)
- RIOX2 (ribosomal oxygenase 2)
- CLTCL1 (clathrin heavy chain like 1)
- RRP7A (ribosomal RNA processing 7 homolog A)
- SLC7A5 (solute carrier family 7 member 5)
- RETSAT (retinol saturase)
- TSEN2 (tRNA splicing endonuclease subunit 2)
- TERT (telomerase reverse transcriptase)
- AARS1 (alanyl-tRNA synthetase 1)
- SEMA4A (semaphorin 4A)
- SNRNP35 (small nuclear ribonucleoprotein U11/U12 subunit 35)
- GNL3 (G protein nucleolar 3)
- FPGT (fucose-1-phosphate guanylyltransferase)
- VSIG4 (V-set and immunoglobulin domain containing 4)
- ENTR1 (endosome associated trafficking regulator 1)
- CARD9 (caspase recruitment domain family member 9)
- TARP (TCR gamma alternate reading frame protein)
- SLC29A1 (solute carrier family 29 member 1 (Augustine blood group))
- SFXN3 (sideroflexin 3)
- RRP1 (ribosomal RNA processing 1)
- DCTPP1 (dCTP pyrophosphatase 1)
- RFTN1 (raftlin, lipid raft linker 1)
- ZNF189 (zinc finger protein 189)
- SACS (sacsin molecular chaperone)
- CACNA2D3 (calcium voltage-gated channel auxiliary subunit alpha2delta 3)
- ICE2 (interactor of little elongation complex ELL subunit 2)
- CHORDC1 (cysteine and histidine rich domain containing 1)
- ANTKMT (adenine nucleotide translocase lysine methyltransferase)
- PYCR1 (pyrroline-5-carboxylate reductase 1)
- ZNF593 (zinc finger protein 593)
- IMPACT (impact RWD domain protein)
- MGMT (O-6-methylguanine-DNA methyltransferase)
- CAD (carbamoyl-phosphate synthetase 2, aspartate transcarbamylase, and dihydroorotase)
- MCAT (malonyl-CoA-acyl carrier protein transacylase)
- FAAP100 (FA core complex associated protein 100)
- RBM28 (RNA binding motif protein 28)
- ASB13 (ankyrin repeat and SOCS box containing 13)
- TAF4B (TATA-box binding protein associated factor 4b)
- RABGGTA (Rab geranylgeranyltransferase subunit alpha)
- MRPL12 (mitochondrial ribosomal protein L12)
- MANF (mesencephalic astrocyte derived neurotrophic factor)
- PAK1IP1 (PAK1 interacting protein 1)
- POLR1E (RNA polymerase I subunit E)
- ZBTB24 (zinc finger and BTB domain containing 24)
- ERMP1 (endoplasmic reticulum metallopeptidase 1)
- P2RY2 (purinergic receptor P2Y2)
- KBTBD11 (kelch repeat and BTB domain containing 11)
- DLEU1 (deleted in lymphocytic leukemia 1)
- MAK16 (MAK16 homolog)
- NOC3L (NOC3 like DNA replication regulator)
- COA7 (cytochrome c oxidase assembly factor 7)
- PUM3 (pumilio RNA binding family member 3)
- PARP1 (poly(ADP-ribose) polymerase 1)
- LYSET (lysosomal enzyme trafficking factor)
- BRD9 (bromodomain containing 9)
- IMP4 (IMP U3 small nucleolar ribonucleoprotein 4)
- PSTPIP2 (proline-serine-threonine phosphatase interacting protein 2)
- MTG1 (mitochondrial ribosome associated GTPase 1)
- SLC7A7 (solute carrier family 7 member 7)
- PSAT1 (phosphoserine aminotransferase 1)
- TSLIG3A (tRNA splicing ligase complex subunit 3A)
- PUS1 (pseudouridine synthase 1)
- RPL23AP32 (ribosomal protein L23a pseudogene 32)
- IFRD2 (interferon related developmental regulator 2)
- SLC19A2 (solute carrier family 19 member 2)
- CHAC1 (ChaC glutathione specific gamma-glutamylcyclotransferase 1)
- DDX21 (DExD-box helicase 21)
